# MGS1173 Murine TA and EDL muscles calorie restricted diet PGC1a KO v control GSE34773

Organism: Mus musculus
Source: Enrichr library SysMyo Muscle Gene Sets
Set type: genes differentially expressed in disease samples or models against controls
Resource: http://sys-myo.rhcloud.com/

Up-regulated or higher (59):
5730419F03Rik, 9130401M01Rik, Aebp1, Aimp1, Anxa7, Ap4e1, Apobec2, Apobr, Bcap31, Cd24a, Cd55, Cfl2, Chrnb1, Cnksr1, Ctsl, Cwf19l2, Cyfip2, Eda2r, Eef1b2, Eif5a, Fbxo17, Fkbp9, GM15440, Gm9794, Hcfc1r1,
Hspa1l, Ier3, Ing2, Ints8, Kcnq5, Lrp2bp, Mllt11, Pfn2, Naa50, Neto2, Panx1, Pdlim3, Phf10, Phtf2, Plekho1, Popdc3, Psmd6, Ptbp2, Rnf139, Rnf217, Rora, Rpl4, Scx, Sil1, Smyd2,
Ssr3, St13, Stbd1, Synm, Tceal8, Tor1aip2, Ubr3, Xtbd1, Zfp260

Study: GSE34773
